JQ1-S
Homo sapiens, PTMsigDB

Category: sites that change under a drug in P100 assays

Proteins with sites that go up (1):
- PLEC (plectin): T4030 up

Proteins with sites that go down (4):
- AHNAK (AHNAK nucleoprotein): S3426 down
- IQGAP3 (IQ motif containing GTPase activating protein 3): S1424 down
- NUP214 (nucleoporin 214): S1023 down
- PRRC2C (proline rich coiled-coil 2C): T2673 down
